Organism: Homo sapiens
Source: Harmonizome dataset LINCS L1000 CMAP Signatures of Differentially Expressed Genes for Small Molecules
Set type: small molecule perturbation
Association: gene-small molecule associations by differential expression of gene following small molecule perturbation
Measurement: gene expression by L1000 assay

Increased expression (37):
- EPN2 (epsin 2)
- CDH5 (cadherin 5)
- TFF3 (trefoil factor 3)
- APLP2 (amyloid beta precursor like protein 2)
- RNASE1 (ribonuclease A family member 1, pancreatic)
- CH25H (cholesterol 25-hydroxylase)
- TFPI2 (tissue factor pathway inhibitor 2)
- PECAM1 (platelet and endothelial cell adhesion molecule 1)
- MICALL1 (MICAL like 1)
- F13A1 (coagulation factor XIII A chain)
- EFNB2 (ephrin B2)
- AHCY (adenosylhomocysteinase)
- SFTPC (surfactant protein C)
- STXBP2 (syntaxin binding protein 2)
- 1060P11.3
- MGP (matrix Gla protein)
- MAN2A1 (mannosidase alpha class 2A member 1)
- ADCK2 (aarF domain containing kinase 2)
- BCL2L1 (BCL2 like 1)
- LYVE1 (lymphatic vessel endothelial hyaluronan receptor 1)
- VWF (von Willebrand factor)
- S100P (S100 calcium binding protein P)
- TCN1 (transcobalamin 1)
- C1QB (complement C1q B chain)
- FABP4 (fatty acid binding protein 4)
- CD93 (CD93 molecule)
- FCER1A (Fc epsilon receptor Ia)
- SPATA20 (spermatogenesis associated 20)
- H1-0 (H1.0 linker histone)
- SFTPA2 (surfactant protein A2)
- PLTP (phospholipid transfer protein)
- IMPA2 (inositol monophosphatase 2)
- CLCA2 (chloride channel accessory 2)
- HLA-DPA1 (major histocompatibility complex, class II, DP alpha 1)
- SRPX2 (sushi repeat containing protein X-linked 2)
- AGR2 (anterior gradient 2, protein disulphide isomerase family member)
- XIST (X inactive specific transcript)

Decreased expression (36):
- APOBEC3B (apolipoprotein B mRNA editing enzyme catalytic subunit 3B)
- ASPM (assembly factor for spindle microtubules)
- AURKA (aurora kinase A)
- BAG2 (BAG cochaperone 2)
- CCNA2 (cyclin A2)
- CENPA (centromere protein A)
- CEP55 (centrosomal protein 55)
- CRIM1 (cysteine rich transmembrane BMP regulator 1)
- CXCL11 (C-X-C motif chemokine ligand 11)
- CYP1B1 (cytochrome P450 family 1 subfamily B member 1)
- DDX3Y (DEAD-box helicase 3 Y-linked)
- DLGAP5 (DLG associated protein 5)
- ENC1 (ectodermal-neural cortex 1)
- GATA6 (GATA binding protein 6)
- GUSBP11 (GUSB pseudogene 11)
- HOXA10 (homeobox A10)
- HOXA11 (homeobox A11)
- HSPA1A (heat shock protein family A (Hsp70) member 1A)
- IGHM (immunoglobulin heavy constant mu)
- IGKV4-1 (immunoglobulin kappa variable 4-1)
- IGL (immunoglobulin lambda locus)
- IGLL3P (immunoglobulin lambda like polypeptide 3, pseudogene)
- INA (internexin neuronal intermediate filament protein alpha)
- KIF20A (kinesin family member 20A)
- KIF23 (kinesin family member 23)
- NDC80 (NDC80 kinetochore complex component)
- NEFH (neurofilament heavy chain)
- NPDC1 (neural proliferation, differentiation and control 1)
- NRG1 (neuregulin 1)
- OIP5 (Opa interacting protein 5)
- OLFM4 (olfactomedin 4)
- PBK (PDZ binding kinase)
- PLK1 (polo like kinase 1)
- POU2AF1 (POU class 2 homeobox associating factor 1)
- RGS2 (regulator of G protein signaling 2)
- TRBC1 (T cell receptor beta constant 1)

Set: BRD-K67868012_PI-103_SKBR3_24_h_0.04_um
